Understanding Cooperation Tal1 Leukaemia GSE98899 3
Mus musculus, Enrichr library RNAseq Automatic GEO Signatures Mouse

Study: GSE98899
Set type: genes differentially expressed between conditions of a GEO RNA-seq study

Up-regulated or higher (250):
Col4a2, Ccdc102a, Cars1, Stxbp6, Sdad1, Hmgcr, Igtp, Itga6, Gpatch4, Slc17a9, Larp1b, Rpl10a, Tmtc2, Wdr75, Fbl, Tsr1, Atic, Dctd, Rab44, Slc7a1, Lss, Acat2, Impdh2, Lif, Zfp609,
Il2ra, Sqle, Pgm2, Trap1, Fasn, Idi1, Gm5111, Mmp17, Nsdhl, Ccnd2, Lilrb4a, Cacnb2, Fam133b, Ikzf4, Il4ra, Gbp3, Arl4c, Gvin2, Rpl12, Noc2l, Synm, Epb41l4b, Myc, Bop1, Nolc1,
Camk2d, Wdr46, Gm10076, Socs1, Cad, Kcnk5, Cysltr1, Serpina3f, Nsun2, Thrb, Mdn1, Ifitm1, Ccn3, Bcl2, Nup205, Map3k8, Cd48, Mrto4, Nat10, Sema4a, Muc13, Lamb3, Nav1, Cdkn1a, Flnb,
Smyd2, Akr1c13, Arx, Rcl1, Stard4, Polr1b, Iars1, Abce1, Cyc1, Dock4, Kirrel1, Rrp12, Socs3, Gpt2, Lrp1, Ctps1, Xpo1, Atad3a, Cdca7, Msmo1, Gart, Ldlr, Tgfb2, Kcnc3, Gnl3,
Ksr1, Tshz2, Nme2, Slc35g1, Slc7a5, Immp2l, Trmt61a, Gprin3, Bax, Lmnb2, Asns, Chac1, Mrpl38, Khdc1a, Ppan, Myof, Ipo7, Nop2, Tomm40, Phgdh, Ptgfrn, Nop56, Utp20, Trgc2, Nol9,
Ftsj3, Fam20a, Gvin1, Rgcc, Pabpc4, Thyn1, Naa25, Xbp1, Pim2, Socs2, Mthfd1, Ier3, Trgc3, Setbp1, Slc1a4, Slc29a1, Ipo4, Ddx56, Psg17, Mthfd2, Tnfsf11, Csf2rb, Aen, Rpl22l1, Pprc1,
Actr3b, Ipo5, Polr3e, Prmt3, Hsph1, Diaph2, Slc30a4, Mettl1, Lratd2, Rpl9-ps6, Ifrd2, Bhlhe40, Atp5f1e, Sfxn1, Mphosph6, Ncam2, Pus1, Nars1, Ahr, Arfgef3, Igfbp4, Wdr18, Relt, Lrp12, Prmt7,
Nop58, Heatr1, Psat1, Pwp2, Shmt2, Slc6a9, Fgd2, Serpina3g, Fat4, Grwd1, Rpl41, Mars1, Ndufaf4, Cish, Tymp, Zdhhc14, Hsd17b7, Tubb3, Tafa3, Smyd5, Ca12, Nob1, Bicdl1, Tmem164, Lta,
Trgc1, Polr1a, Tuba1b, Podxl, S1pr3, Nubp1, Pim1, Hmgcs1, Pdia5, Ddx18, Trib3, Vegfa, Wdr43, Vat1l, Taf4b, Iigp1c, Filip1l, Ddx54, Treml2, Nlrp6, Cluh, Adamts17, Wdr74, Khdc1c, Rrp9,
Hyou1, Naa15, Pex39, Cd55, Mybbp1a, Timp3, Fbxo30, Ebna1bp2, Ssr4, Srm, Eif4a1, Dusp5, Gars1, Dhcr24, Ifitm3, Cst7, Nt5c, Aars1, Sack1d, Lrrc32, Armcx4, Sema7a, Cpne2, Prr5, Fdps

Down-regulated or lower (250):
Syne1, Smad7, Slc7a2, Colq, Sap130, Eml5, Mbd5, Abca1, Dzip1, Mdga1, Cdc25b, Dapk1, Tespa1, Cd226, Mxd4, Kdm6b, Stard9, Atp8a1, Slc7a8, Ano6, Atp6v0a1, Msi2, Ighm, Reck, Bbs2,
Pkd2l1, Cep290, Zfyve28, Trp53inp2, Garin3, Taf15, Zfhx3, Poln, Itgb3, Robo3, Dtx4, Oga, Zbtb20, Tle3, Cd6, Tifa, Slc18a2, Dgkg, Fam117a, Zfp711, Pde4b, Brwd1, Cenpa, Maf, Phip,
Ms4a6b, Ttbk2, Ppm1k, Serpini1, Wdfy1, Apol7e, Gm10521, Adcy9, H2-Ob, S1pr1, Tnfrsf23, Kremen1, Gnb4, Txndc16, Fndc1, Tmem151b, Tmem120b, Tuft1, Acss2, Dcaf17, Med13l, Cd163, St8sia1, Gria3, Pdpr,
Spo11, Smc4, Fam124b, Thra, Itga4, Med13, Tmem140, Ccr9, Coro7, Trio, Ugcg, Cplane1, Ldlrap1, Wdr62, Crebrf, Trps1, Gbp9, Adam17, Alms1, Lzts1, Cit, Numbl, Galc, Arap2, Ccnd3,
Tbc1d4, Jun, Fgfr1, Adh6b, Hpgds, Scml4, Mtcl2, Plec, Celf2, Sema6c, Gpr132, Ralgps2, Dnai7, Mylip, Ift172, Mettl8, Hdac5, Srgap3, Kdm7a, Thsd1, Slc9a9, Syn2, Ppp1r16b, Edaradd, Ypel1,
Trrap, Hacd4, Tedc1, Inpp4a, Zbtb16, Calcoco1, Lig4, Gse1, Nfia, Spef2, Haspin, Aqp11, Sytl2, Rgs9bp, Hcfc2, Hivep2, Eaf1, Hid1, Igf1r, Zfp174, Aplf, Tmem8b, Cep97, Brwd3, Sp4,
Pou6f1, Eya2, Utrn, Dgkd, Mindy2, Etv5, Klhl24, Zbtb1, Mill2, Ralgps1, Il7r, Klrb1f, Gch1, Ranbp10, Ramp3, BC106179, Klra7, Mex3b, Rora, Cnga3, Gpx6, Skil, Fancm, Patj, Auts2,
Sbsn, Myo9a, Tbc1d8, Tecpr1, Knl1, GM17555, Cracr2a, Pgm2l1, Vasn, Atosb, Uck1, Ms4a6c, Zfp827, GM43337, Bcl6, Secisbp2l, Slc22a3, Ccl4, Lztfl1, Hdac9, Gm57858, Pomt1, Rgs12, Ctxn1, Gm42715,
Gcnt4, Dyrk1b, Cdyl2, Itk, Abi2, Sox5, Rpl3l, Soat1, Sytl4, Synb, Ap1s2, Hivep1, Haus3, Map3k12, Enthd1, Ttc3, Ccng2, Wdr90, Itgae, Snx13, Xdh, Mturn, Tns1, Ubxn7, Kif21b,
Rnf145, Arvcf, Slc17a5, Nebl, Ahnak, Tfdp2, Ptpn22, Rassf2, Gbp6, Mtrnr2l7, Klrd1, Atp8a2, Lgals8, Tet2, Cerk, Mif4gd, Dnmt3a, Il17rb, Acvr1b, Mycn, Il5ra, Ift122, Rc3h1, Stambpl1, Tnfaip3
